# BRD-K37687095_AZD-8330_MCF7_24_h_3.33_um

Organism: Homo sapiens
Source: Harmonizome dataset LINCS L1000 CMAP Signatures of Differentially Expressed Genes for Small Molecules
Set type: small molecule perturbation
Association: gene-small molecule associations by differential expression of gene following small molecule perturbation
Measurement: gene expression by L1000 assay

Increased expression (29):
- PEX11A (peroxisomal biogenesis factor 11 alpha)
- RFX5 (regulatory factor X5)
- SOCS2 (suppressor of cytokine signaling 2)
- SST (somatostatin)
- RNASE1 (ribonuclease A family member 1, pancreatic)
- NPY1R (neuropeptide Y receptor Y1)
- GPER1 (G protein-coupled estrogen receptor 1)
- TMT1A (thiol methyltransferase 1A)
- GSN (gelsolin)
- ATP8A1 (ATPase phospholipid transporting 8A1)
- DNAJC12 (DnaJ heat shock protein family (Hsp40) member C12)
- EPB41L3 (erythrocyte membrane protein band 4.1 like 3)
- SELENBP1 (selenium binding protein 1)
- 1060P11.3
- COBL (cordon-bleu WH2 repeat protein)
- TGFBR3 (transforming growth factor beta receptor 3)
- AHNAK (AHNAK nucleoprotein)
- MSLN (mesothelin)
- STAP2 (signal transducing adaptor family member 2)
- ACKR3 (atypical chemokine receptor 3)
- ADH1B (alcohol dehydrogenase 1B (class I), beta polypeptide)
- DACH1 (dachshund family transcription factor 1)
- ADCY1 (adenylate cyclase 1)
- PBX1 (PBX homeobox 1)
- SERPINA3 (serpin family A member 3)
- RPS11 (ribosomal protein S11)
- RAB9A (RAB9A, member RAS oncogene family)
- LDOC1 (LDOC1 regulator of NFKB signaling)
- PCK1 (phosphoenolpyruvate carboxykinase 1)

Decreased expression (40):
ABCC3, KRT23, INPP4B, ANXA1, CCN2, COL11A1, THY1, PYGL, EGR1, HPGD, PLAU, KDELR3, LOXL1, CRISP3, HAPLN1, FGB, CD200, ENC1, TAGLN, EIF5A, CCND1, SDC1, S100P, DKK1, TGFB1,
SPRED2, SATB1, CCN1, COL10A1, VEGFA, DUSP4, CHI3L1, FGG, RGS2, PDGFC, LRRC15, TIMP3, ITGB5, CEACAM6, CDC45
